# CPC006 WSUDLCL2 6H-parthenolide-20.0

Organism: Homo sapiens
Source: Enrichr library LINCS L1000 Chem Pert
Set type: genes differentially expressed after treatment with a drug or compound
Resource: https://clue.io/

Up-regulated or higher (99):
- P2RY2 (purinergic receptor P2Y2)
- KBTBD2 (kelch repeat and BTB domain containing 2)
- FSD1 (fibronectin type III and SPRY domain containing 1)
- PVALB (parvalbumin)
- MPZL1 (myelin protein zero like 1)
- ADAP1 (ArfGAP with dual PH domains 1)
- IL17RC (interleukin 17 receptor C)
- KLHL21 (kelch like family member 21)
- DBH (dopamine beta-hydroxylase)
- IPPK (inositol-pentakisphosphate 2-kinase)
- CDH3 (cadherin 3)
- CPSF7 (cleavage and polyadenylation specific factor 7)
- FOXC2 (forkhead box C2)
- IGF2R (insulin like growth factor 2 receptor)
- CAV2 (caveolin 2)
- KLF9 (KLF transcription factor 9)
- HNRNPH2 (heterogeneous nuclear ribonucleoprotein H2)
- PRCP (prolylcarboxypeptidase)
- PVR (PVR cell adhesion molecule)
- BAP1 (BRCA1 associated deubiquitinase 1)
- NR3C1 (nuclear receptor subfamily 3 group C member 1)
- NR0B1 (nuclear receptor subfamily 0 group B member 1)
- ABR (ABR activator of RhoGEF and GTPase)
- ARHGAP35 (Rho GTPase activating protein 35)
- ITGA4 (integrin subunit alpha 4)
- HFE (homeostatic iron regulator)
- PLCE1 (phospholipase C epsilon 1)
- HLTF (helicase like transcription factor)
- COL4A3 (collagen type IV alpha 3 chain)
- EN1 (engrailed homeobox 1)
- CCNB1 (cyclin B1)
- CCDC59 (coiled-coil domain containing 59)
- HEBP1 (heme binding protein 1)
- C11orf71 (chromosome 11 open reading frame 71)
- TLCD3A (TLC domain containing 3A)
- CALY (calcyon neuron specific vesicular protein)
- RELB (RELB proto-oncogene, NF-kB subunit)
- MARS1 (methionyl-tRNA synthetase 1)
- GHRHR (growth hormone releasing hormone receptor)
- CACNB2 (calcium voltage-gated channel auxiliary subunit beta 2)
- PPWD1 (peptidylprolyl isomerase domain and WD repeat containing 1)
- TOX4 (TOX high mobility group box family member 4)
- MAU2 (MAU2 sister chromatid cohesion factor)
- ENSA (endosulfine alpha)
- ESR1 (estrogen receptor 1)
- CHAC1 (ChaC glutathione specific gamma-glutamylcyclotransferase 1)
- MRM2 (mitochondrial rRNA methyltransferase 2)
- PHGDH (phosphoglycerate dehydrogenase)
- CPN2 (carboxypeptidase N subunit 2)
- DPF2 (double PHD fingers 2)
- APBA1 (amyloid beta precursor protein binding family A member 1)
- IVD (isovaleryl-CoA dehydrogenase)
- NPR2 (natriuretic peptide receptor 2)
- CD80 (CD80 molecule)
- HR44
- CCND2 (cyclin D2)
- ZNF451 (zinc finger protein 451)
- PTPRF (protein tyrosine phosphatase receptor type F)
- JPT2 (Jupiter microtubule associated homolog 2)
- ARHGAP33 (Rho GTPase activating protein 33)
- DICER1 (dicer 1, ribonuclease III)
- BRD3OS (BRD3 opposite strand)
- HLF (HLF transcription factor, PAR bZIP family member)
- C1orf35 (chromosome 1 open reading frame 35)
- GTF2E2 (general transcription factor IIE subunit 2)
- GUF1 (GTP binding elongation factor GUF1)
- AASS (aminoadipate-semialdehyde synthase)
- TRIM13 (tripartite motif containing 13)
- IL16 (interleukin 16)
- CYP2A7P1 (cytochrome P450 family 2 subfamily A member 7 pseudogene 1)
- KIF18B (kinesin family member 18B)
- ATXN1 (ataxin 1)
- SEC63 (SEC63 protein translocation regulator)
- KRT18 (keratin 18)
- NR0B2 (nuclear receptor subfamily 0 group B member 2)
- ASB4 (ankyrin repeat and SOCS box containing 4)
- IGFALS (insulin like growth factor binding protein acid labile subunit)
- OGT (O-linked N-acetylglucosamine (GlcNAc) transferase)
- BTF3 (basic transcription factor 3)
- IFRD1 (interferon related developmental regulator 1)
- KLHL27 (kelch like family member 27)
- PLA2G2E (phospholipase A2 group IIE)
- CEP68 (centrosomal protein 68)
- ADAMTS7 (ADAM metallopeptidase with thrombospondin type 1 motif 7)
- FKBP1A (FKBP prolyl isomerase 1A)
- ADRA1A (adrenoceptor alpha 1A)
- PLPBP (pyridoxal phosphate binding protein)
- PRR5 (proline rich 5)
- HNF4G (hepatocyte nuclear factor 4 gamma)
- JAG2 (jagged canonical Notch ligand 2)
- PIP (prolactin induced protein)
- MLEC (malectin)
- KIF22 (kinesin family member 22)
- CMAS (cytidine monophosphate N-acetylneuraminic acid synthetase)
- DTNA (dystrobrevin alpha)
- MKNK1 (MAPK interacting serine/threonine kinase 1)
- MTMR1 (myotubularin related protein 1)
- TAFAZZIN (tafazzin, phospholipid-lysophospholipid transacylase)
- FRZB (frizzled related protein)

Down-regulated or lower (59):
AQP1, ATP6V1C1, ESRP2, CYP3A43, PAIP1, KCNJ5, POU4F2, ST6GAL1, CYB5R4, C6orf47, RAB21, STX1A, CD24, DPM3, ATP2A3, GFPT1, EVA1B, EPHX2, NPEPL1, BRCA2, CTTN, CASP7, DNTTIP2, AMBN, SMNDC1,
GUSBP11, ATF6, TBP, ASMT, YWHAE, CFLAR, CHEK2, SMARCC1, FPGS, ZNF274, TCF12, TSR3, GATD3, RAB27A, EHD1, CALM1, CYB5R2, ATF4, PGRMC1, CTNND1, CNTLN, AAK1, ATXN7L1, FMO2, CIB2,
ZNF451, RRP8, EIF4B, GNAS, DNAH9, EXO5, FBLN1, TGM1, ADAMTS2
